Gene set: BRD-K01868942_3-(piperidin-1-yl)propyl-4-amino-5-chloro-2methoxybenzoate . Hydrochloride_VCAP_24.0_h_160.0_um
Species: Homo sapiens
Database: Harmonizome dataset LINCS L1000 CMAP Signatures of Differentially Expressed Genes for Small Molecules
Set type: small molecule perturbation
Association: gene-small molecule associations by differential expression of gene following small molecule perturbation
Measurement: gene expression by L1000 assay

Increased expression (38):
- 1060P11.3
- ACTN1 (actinin alpha 1)
- AGTR1 (angiotensin II receptor type 1)
- ANKRD10 (ankyrin repeat domain 10)
- APOD (apolipoprotein D)
- BMERB1 (bMERB domain containing 1)
- CCNG2 (cyclin G2)
- CDK19 (cyclin dependent kinase 19)
- CRYBG1 (crystallin beta-gamma domain containing 1)
- CYP1B1 (cytochrome P450 family 1 subfamily B member 1)
- CYP51A1 (cytochrome P450 family 51 subfamily A member 1)
- DDIT4 (DNA damage inducible transcript 4)
- DDX3Y (DEAD-box helicase 3 Y-linked)
- DHCR24 (24-dehydrocholesterol reductase)
- DHCR7 (7-dehydrocholesterol reductase)
- FDFT1 (farnesyl-diphosphate farnesyltransferase 1)
- FGF13 (fibroblast growth factor 13)
- FOXO4 (forkhead box O4)
- HMGCS1 (3-hydroxy-3-methylglutaryl-CoA synthase 1)
- ID2 (inhibitor of DNA binding 2)
- IDI1 (isopentenyl-diphosphate delta isomerase 1)
- INSIG1 (insulin induced gene 1)
- LDLR (low density lipoprotein receptor)
- LSS (lanosterol synthase)
- MAF (MAF bZIP transcription factor)
- MARCKSL1 (MARCKS like 1)
- MSMO1 (methylsterol monooxygenase 1)
- PPP3CA (protein phosphatase 3 catalytic subunit alpha)
- PTGER3 (prostaglandin E receptor 3)
- RDH11 (retinol dehydrogenase 11)
- SC5D (sterol-C5-desaturase)
- SCD (stearoyl-CoA desaturase)
- SEMA3C (semaphorin 3C)
- SERINC5 (serine incorporator 5)
- SLC12A2 (solute carrier family 12 member 2)
- SQLE (squalene epoxidase)
- TFF1 (trefoil factor 1)
- UGCG (UDP-glucose ceramide glucosyltransferase)

Decreased expression (30):
HLA-DQA1, CDC45, MCM5, GSTP1, FGFR3, HHEX, IGL, HOPX, BZW2, RRM2, HSPD1, IGLL3P, HLA-DQB1, CITED2, IGHM, C1QA, XIST, TMEM176B, MCM4, POSTN, MCM2, IGKC, IGKV1-5, MCM3, GUSBP11,
EGFR, MT1E, WARS1, CDC25A, EIF5A
